Organism: Homo sapiens
Source: Enrichr library LINCS L1000 Chem Pert
Set type: genes differentially expressed after treatment with a drug or compound
Resource: https://clue.io/

Up-regulated or higher (56):
- ABCC5 (ATP binding cassette subfamily C member 5)
- ARL6IP5 (ARF like GTPase 6 interacting protein 5)
- ASPN (asporin)
- ATRX (ATRX chromatin remodeler)
- BNIP3L (BCL2 interacting protein 3 like)
- BPHL (biphenyl hydrolase like)
- CBR3 (carbonyl reductase 3)
- CCL5 (C-C motif chemokine ligand 5)
- CCN1 (cellular communication network factor 1)
- CCN2 (cellular communication network factor 2)
- CCR7 (C-C motif chemokine receptor 7)
- CD44 (CD44 molecule (IN blood group))
- CD9 (CD9 molecule)
- CDKN1B (cyclin dependent kinase inhibitor 1B)
- COL11A1 (collagen type XI alpha 1 chain)
- CSRP2 (cysteine and glycine rich protein 2)
- DNAJC12 (DnaJ heat shock protein family (Hsp40) member C12)
- DUSP1 (dual specificity phosphatase 1)
- FAM13A (family with sequence similarity 13 member A)
- FOXN3 (forkhead box N3)
- GARRE1 (granule associated Rac and RHOG effector 1)
- GOLGA8A (golgin A8 family member A)
- GRAMD2B (GRAM domain containing 2B)
- GREM1 (gremlin 1, DAN family BMP antagonist)
- HTATIP2 (HIV-1 Tat interactive protein 2)
- IFI27 (interferon alpha inducible protein 27)
- IFI6 (interferon alpha inducible protein 6)
- IFITM1 (interferon induced transmembrane protein 1)
- ISG15 (ISG15 ubiquitin like modifier)
- LAMP1 (lysosome associated membrane protein 1)
- LSM5 (LSM5 homolog, U6 small nuclear RNA and mRNA degradation associated)
- LUC7L3 (LUC7 like 3 pre-mRNA splicing factor)
- MAP7 (microtubule associated protein 7)
- MCOLN1 (mucolipin TRP cation channel 1)
- MFAP2 (microfibril associated protein 2)
- MFAP5 (microfibril associated protein 5)
- MLLT11 (MLLT11 transcription factor 7 cofactor)
- NFIB (nuclear factor I B)
- OAS1 (2'-5'-oligoadenylate synthetase 1)
- OSBPL8 (oxysterol binding protein like 8)
- PRKACB (protein kinase cAMP-activated catalytic subunit beta)
- RAD23B (RAD23 nucleotide excision repair protein B)
- RHOB (ras homolog family member B)
- RIGI (RNA sensor RIG-I)
- SCGB2A2 (secretoglobin family 2A member 2)
- SEC62 (SEC62 preprotein translocation factor)
- SELENOP (selenoprotein P)
- SEPTIN10 (septin 10)
- SH3BGRL (SH3 domain binding glutamate rich protein like)
- SLC16A3 (solute carrier family 16 member 3)
- SLC35A3 (solute carrier family 35 member A3)
- TAX1BP1 (Tax1 binding protein 1)
- TES (testin LIM domain protein)
- TSPAN4 (tetraspanin 4)
- TXN (thioredoxin)
- WASHC4 (WASH complex subunit 4)

Down-regulated or lower (55):
ADGRL2 AKR1B10 AKR1C1 AKR1C2 AKR1C3 ALDH1A1 ANXA10 ARMCX2 C7 CBX6 CCL2 CCNB1 CHI3L1 CKS2 CLDN18 CSTA CTSE CX3CR1 CXCL8 CYP3A5 EDNRB EIF5A FLRT3 G0S2 GJA1
GPX2 HPGD IL1R2 KAZN KCTD12 KRT19 KRT5 LEPR LGALS4 LRRC32 LTF MECOM MMP7 MXRA7 PLAC8 PLEKHM1 PYCARD RAB11FIP1 RGS2 RPL38 SATB1 SERPINA1 SERPINF1 TBX2 TESC
TIMM22 TRIB2 TSPAN8 TUBA4A YWHAE

Gene list: LJP006 SKBR3 3H-sirolimus-0.12
